Organism: Mus musculus
Source: Enrichr library HDSigDB Mouse 2021
Set type: gene signatures collected for Huntington's disease research
Resource: https://www.hdinhd.org/

Genes (28):
Nf1, Tmc5, Xk, Chkb, Gon4l, Ssb, Tmem165, Rock2, Myo16, Grhl2, Dyrk4, Pax5, Lhpp, Syngap1, Rnf215, Adgrd1, Ccr6, Atp10a, Col9a1, Polq, Zic1, Col5a3, Jrk, Nkd2, Irx1,
Ryr1, Sh3bp4, Afg3l2

Gene set: Locuses With Increased DNA Methylation In Midbrain Of HD Vs Control GSE72778
Study: GSE72778
